Gene list: CPC006 PC3 6H-tpca-1-10.0
Species: Homo sapiens
Database: Enrichr library LINCS L1000 Chem Pert
Set type: genes differentially expressed after treatment with a drug or compound
Resource: https://clue.io/

Up-regulated or higher (46):
ABCC1, ADH5, AGPAT1, ALDH3A2, ALPG, AP2S1, ASRGL1, ATP2B1, AURKA, BTF3P11, C2CD5, CCL25, CCND2, CDH3, CEP76, COCH, COL8A2, CYP2W1, DNAH9, FASTKD5, GRID2, GRIK1, HSPA14, JUN, KDM4C,
MNAT1, MSX1, NRIP3, PATJ, PLSCR2, PPP1CA, PRR14, PTPRJ, RFC5, S100A13, SLC29A1, SNCA, UBE2C, YRDC, ZSCAN2, ZSCAN5A, ZSWIM1, ZWILCH, ZWINT, ZXDB, ZXDC

Down-regulated or lower (25):
- ACO2 (aconitase 2)
- ADCY2 (adenylate cyclase 2)
- AMDHD2 (amidohydrolase domain containing 2)
- APOOL (apolipoprotein O like)
- ARHGAP25 (Rho GTPase activating protein 25)
- ARID5B (AT-rich interaction domain 5B)
- ATF1 (activating transcription factor 1)
- ATP6V0E1 (ATPase H+ transporting V0 subunit e1)
- BIN1 (bridging integrator 1)
- CCL8 (C-C motif chemokine ligand 8)
- CD209 (CD209 molecule)
- CD84 (CD84 molecule)
- CIAPIN1 (cytokine induced apoptosis inhibitor 1)
- CLDN7 (claudin 7)
- CUL4B (cullin 4B)
- DIPK2B (divergent protein kinase domain 2B)
- DLK2 (delta like non-canonical Notch ligand 2)
- EPB41L2 (erythrocyte membrane protein band 4.1 like 2)
- HADHA (hydroxyacyl-CoA dehydrogenase trifunctional multienzyme complex subunit alpha)
- HNRNPH3 (heterogeneous nuclear ribonucleoprotein H3)
- KIF18B (kinesin family member 18B)
- MTERF3 (mitochondrial transcription termination factor 3)
- NR1H2 (nuclear receptor subfamily 1 group H member 2)
- PRR5 (proline rich 5)
- SNHG20 (small nucleolar RNA host gene 20)
